Organism: Homo sapiens
Source: Harmonizome dataset Carcinogenome Chemical Perturbation Carcinogenicity Signatures
Set type: small molecule perturbation
Association: gene-small molecule perturbation associations by differential expression of gene following small molecule perturbation
Measurement: gene expression by L1000 assay

Increased expression (27):
STAP2, GPER1, KDM5D, EIF1AY, RIC8A, KCTD5, SIRT3, DDX3Y, AGR2, TIAM1, MAMLD1, NAP1L4, TLCD3A, C2CD2, DENND2D, HOXA10, PIK3C2A, GNA15, PSMD13, MELK, DEAF1, USP9Y, RBM47, CD151, MXRA7,
TSC22D4, MICALL1

Decreased expression (31):
- PPP2R5E (protein phosphatase 2 regulatory subunit B'epsilon)
- TEX10 (testis expressed 10)
- RPIA (ribose 5-phosphate isomerase A)
- CLTB (clathrin light chain B)
- UBA1 (ubiquitin like modifier activating enzyme 1)
- PPIC (peptidylprolyl isomerase C)
- LOC124905557 (eukaryotic translation initiation factor 1A, X-chromosomal)
- TUBA4A (tubulin alpha 4a)
- KLK6 (kallikrein related peptidase 6)
- KLK8 (kallikrein related peptidase 8)
- HNRNPAB (heterogeneous nuclear ribonucleoprotein A/B)
- KDM5C (lysine demethylase 5C)
- SMC1A (structural maintenance of chromosomes 1A)
- DDX3X (DEAD-box helicase 3 X-linked)
- KDM6A (lysine demethylase 6A)
- SDC1 (syndecan 1)
- LCN2 (lipocalin 2)
- PUDP (pseudouridine 5'-phosphatase)
- ACTR3 (actin related protein 3)
- OLFML3 (olfactomedin like 3)
- FAM13B (family with sequence similarity 13 member B)
- DEFA4 (defensin alpha 4)
- ZRSR2 (zinc finger CCCH-type, RNA binding motif and serine/arginine rich 2)
- PRR15L (proline rich 15 like)
- CDA (cytidine deaminase)
- TICAM1 (TIR domain containing adaptor molecule 1)
- SLC7A7 (solute carrier family 7 member 7)
- PPIP5K1 (diphosphoinositol pentakisphosphate kinase 1)
- IFI27 (interferon alpha inducible protein 27)
- CEACAM8 (CEA cell adhesion molecule 8)
- TAGLN3 (transgelin 3)

Set: CRCGN017_MCF10A.TP53.M_24H:I12
promethazine 11.2 um perturbation at 24 h in MCF10A.TP53.M (Carcinogenome)
